Organism: Homo sapiens
Source: Enrichr library L1000 Kinase and GPCR Perturbations
Set type: genes differentially expressed after knockdown, knockout, mutation or overexpression of the named gene
Resource: https://clue.io/

Up-regulated or higher (300):
AANAT, ACKR5, ACOXL, ACSBG1, ACTR5, ADAMTS13, ADGRB1, ADGRE3, ADORA1, ADRA1A, AGAP2, ALDOAP2, ANKMY1, ANKRD36BP2, APC, APOL5, ARFGEF2, ASMT, ATG10, AVPR1A, AVPR2, B3GALT1, BET1L, BIN3-IT1, BMP10,
BMP3, BTBD7, CACNA1G, CCDC30, CCDC33, CCDC7, CCDC9, CCT8L2, CDKL5, CDY1, CHAT, CHIA, CHRNA10, CHRNB3, CHRNB4, CNGB1, COL19A1, CRHR1, CROCCP3, CRX, CRYBA1, CYLC1, CYP2A7P1, DCAF13, DDX4,
DELEC1, DGKE, DHX34, DLGAP2, DNAAF8, DNAI2, DNAJA4, DNAJC28, DOT1L, DRD3, DRICH1, DTNB, EEF1A1, EEF1G, EFNB1, EHMT1, EPB41L5, ETV3, EVI5, EXTL3, F2RL2, F2RL3, FAM215A, FBXO4, FBXW10B,
FGF23, FLJ20712, FOXN2, FRAS1, GARNL3, GAS8-AS1, GDNF, GFER, GFM1, GIPR, GLE1, GLP1R, GLRA1, GNL3LP1, GON4L, GOSR2, GP5, GPR32, GPR45, GPR75, GRIA4, GRIK1, GSC2, GUCY2F, H2BC11,
H2BC15, H4C7, HCN2, HEXA-AS1, HFE, HGC6.3, HNF4A, HOXB8, HSF2BP, HYAL3, ID2B, IFNA2, IFNA6, IKZF1, IL21, IL27RA, IL5RA, INE1, INSRR, IRGC, JAK3, KCNJ14, KCNJ5, KCNQ3, KIAA0753,
KIF25-AS1, KLF17P1, KLHL35, KLRA1P, KMT2D, KRT19P2, KSR1, L3MBTL1, LATS1, LDHAL6B, LFNG, LILRB5, LINC00588, LINC01558, LOC100130741, LOC100134713, LOC100294145, LOC100507164, LOC400084, LOC57399, LPAL2, LY6G6E, MAGEB3, MAGEB4, MAPK11,
MED25, MIP, MKRN3, MKRN7P, MLNR, MMP16, MMP25, MPIG6B, MPL, MRM1, MROH9, MTHFR, MTNAP1, MTNR1A, MUC1, MYO7B, N4BP2L2-IT2, NCKIPSD, NCLN, NCR1, NDOR1, NEK1, NEU2, NF2, NGDN,
NOP14-AS1, NOP16, NOX3, NR6A1, NTN3, NUFIP1, OPN1SW, OR2F2, OR2H2, OR5I1, OR7A17, OR7C1, OR7E24, OSBPL7, P2RX3, PACC1, PADI4, PAPOLB, PAX3, PCDH11X, PCDHA2, PCDHA3, PCDHB17P, PCDHGA11, PCDHGA9,
PDX1, PGK2, PHLDB1, PIBF1, PIWIL2, PKDREJ, POU3F4, PPARA, PPIA, PPP2R2B, PRAMEF10, PRDM16, PRDM9, QSER1, RAB9BP1, RASGRP2, RBBP9, RBM17, RBP3, RFX3, RFXAP, RIMS2, RNASEL, RNF17, RPA4,
RPL10, RPL19, RPL21, RPL23A, RPL30, RPL41, RPL5, RPL7, RPL7A, RPL9, RPLP0, RPS10, RPS14, RPS15, RPS18, RPS2, RPS23, RPS27, RPS28, RPS3A, RPS4X, RPS6, RUNX1, SEMA3D, SHANK1,
SIGLEC8, SLC12A4, SLC22A17, SLC24A1, SLC28A1, SLC7A5, SLC9A5, SLCO5A1, SMG6, SMG7-AS1, SND1-IT1, SOX1, SOX14, SP3P, SPAG11A, SPAM1, SPATA1, SPATA31C2, SPATA6L, ST20, TAAR5, TACR1, TBC1D29P, TEX13A, TGFBR1,
TLE6, TMEM94, TNKS, TOP3A, TPT1, TRAV8-3, TRGV5, TRPC2, TSKS, TSSK1B, TUBB7P, ULBP1, URB1, USP53, VAV2, VSX1, WRNIP1, XYLB, YY2, ZCCHC4, ZFHX2, ZNF335, ZNF550, ZSCAN12, ZXDB

Down-regulated or lower (300):
ATG13, NPR2, MYOG, GABRA1, GLI1, LIG3, IKZF4, GRIN2C, SBNO1, NUDT7, KRTAP5-9, PEX13, PRSS23, ATF7IP, KCNA2, SNAP91, TAAR3P, WNT1, TNFRSF1A, KCNJ9, PDGFB, APBB1, PIDD1, KCNA6, FAM204A,
CCPG1, UBE2K, ANK1, YY1, USP22, PRPF38B, LRRC19, USP5, TBC1D12, NDUFA9, DENND6B, KCNV1, AVL9, TAF4, GGA1, GJA1, MYOZ2, AP2M1, TRAF3, CACNG2, TYRO3, FGF16, RAB7A, ALKBH4, SLC8B1,
ZNF770, SSBP3, IQSEC2, SLC38A4, KRT8P12, SYNPO2L, GGTLC2, HERC3, QPCTL, C8A, CSNK2A1, DPF3, HRC, RYR2, CSDC2, RMND5A, OGFOD2, SH3BP2, PAX7, CAT, SMARCB1, MPP3, WNT10B, HUS1, GCM1,
GABRA6, LOC100130331, SH3TC2, OVOL1, REN, TIMELESS, SLC33A1, CYP3A43, UCP3, POLG, CHST12, EXOC6B, EVPL, MSX2, ZNF688, TMCC1, DRD4, TMEM109, EHBP1L1, ACTN2, PCSK7, KCND2, MAGEA8, CPNE6, NAGLU,
LILRB1, HLA-DRB6, PROC, RRAGB, SBF1, SEPHS1, POLR3F, ARHGEF10L, AKAP5, TRIM33, ESR1, DUSP13B, TMOD2, PISD, TRMT2A, LRCH1, HS3ST3B1, ANXA2, CAMKK2, TMCO1, TCP10L3, PBRM1, EFNA5, UBE2D1, ACOX1,
DNM2, PLD1, CHRNE, ANXA4, IL1RN, NDST2, SMPD2, LARGE1, C2CD5, KLHL22, PPFIBP2, UGGT1, PRPF18, ARF3, SLC25A16, CACNA1I, CLN3, CDC25C, KCTD2, LPAR4, GABRQ, LIPC, ARFRP1, SIM1, TNPO2,
EFCC1, FAM110D, PFN1, CDC25B, RGS11, RIT2, NGF, AQP2, TRIP11, PLEKHA6, NKX2-5, ATP6V0A2, MAVS, MUSK, SLC36A1, ITGB1, LDAF1, CCDC87, MOS, ALG12, CHRD, TMC7, THOC5, ACO2, GNG13,
AMBP, GLCE, HSPA12A, GNL3L, AFAP1, CCIN, SH2B1, DGCR5, COL13A1, ZNF385D, IGH, ZBTB39, MLYCD, GNB1L, SCIN, ENOX2, OGFR, PPP3CB, MCPH1, UGDH, SMPD1, ATG4B, TTPA, LHX1, LMAN2,
GFPT2, ZNF639, SENP5, CASR, PEX5, RAPSN, PFDN6, PGAM2, PPFIA4, CNGB3, NPBWR2, MTMR14, LPCAT3, ITGB5, ZNF764, PLEKHG6, PCSK6, ANKRD40, TSPAN9, ETV2, SGMS1, THAP11, PRRG2, TLL2, RXFP3,
FCN2, ACKR2, TIMP1, GNAT2, WSCD2, KATNA1, CAMK2A, MID2, SMAD6, HSD17B11, HAP1, CACNG1, PTGDR, TEAD4, FZD4, PHF2, FCHSD2, PPP1R3A, ALDH1A1, FBXO40, DDB1, BRSK2, ACOT11, TRPC7, LSM14B,
SOCS3, MASP2, NRXN3, LRRN2, EXOC7, RAB31, ANKRD26, OR12D2, RUFY3, NUCKS1, KRT84, KPTN, PAX1, PTPRR, IFT122, CFL1, BMPR1B, NMT2, GPATCH4, PYGO1, DLGAP1, PLEKHH3, COQ7, NSUN7, NCOR2,
ZNF576, KRT36, PLEKHM2, HIVEP1, DCAF11, ESRRG, ARL4D, DAO, H3C3, CEBPB, HECTD4, CTPS2, NPTXR, TK2, PCMT1, YIPF4, C1orf105, SLC1A6, NRXN1, TNS2, ARHGAP24, EVC, TBR1, ELK1, SCN5A

Gene set: CHRM3 knockdown 96h A549
